Set: BRD-K15588452_-666_MCF7_6.0_h_10.0_um
Species: Homo sapiens
Database: Harmonizome dataset LINCS L1000 CMAP Signatures of Differentially Expressed Genes for Small Molecules
Set type: small molecule perturbation
Association: gene-small molecule associations by differential expression of gene following small molecule perturbation
Measurement: gene expression by L1000 assay

Increased expression (40):
- ZBTB35 (zinc finger and BTB domain containing 35)
- MSMO1 (methylsterol monooxygenase 1)
- HSD11B1 (hydroxysteroid 11-beta dehydrogenase 1)
- THBS1 (thrombospondin 1)
- INHBA (inhibin subunit beta A)
- MGP (matrix Gla protein)
- SPP1 (secreted phosphoprotein 1)
- LDLR (low density lipoprotein receptor)
- 1060P11.3
- LSS (lanosterol synthase)
- FDPS (farnesyl diphosphate synthase)
- CYP1B1 (cytochrome P450 family 1 subfamily B member 1)
- SFTPA2 (surfactant protein A2)
- SPATS2L (spermatogenesis associated serine rich 2 like)
- FBXL12 (F-box and leucine rich repeat protein 12)
- H2BC8 (H2B clustered histone 8)
- CD24 (CD24 molecule)
- TUBA1A (tubulin alpha 1a)
- HMGCS1 (3-hydroxy-3-methylglutaryl-CoA synthase 1)
- MINDY1 (MINDY lysine 48 deubiquitinase 1)
- SOX9 (SRY-box transcription factor 9)
- FOLR1 (folate receptor alpha)
- CAB39 (calcium binding protein 39)
- TOX3 (TOX high mobility group box family member 3)
- IDI1 (isopentenyl-diphosphate delta isomerase 1)
- INSIG1 (insulin induced gene 1)
- CYP51A1 (cytochrome P450 family 51 subfamily A member 1)
- SQLE (squalene epoxidase)
- DHCR7 (7-dehydrocholesterol reductase)
- SCD (stearoyl-CoA desaturase)
- SLC2A6 (solute carrier family 2 member 6)
- HSPA1A (heat shock protein family A (Hsp70) member 1A)
- PSD3 (pleckstrin and Sec7 domain containing 3)
- GADD45B (growth arrest and DNA damage inducible beta)
- FADS1 (fatty acid desaturase 1)
- LMCD1 (LIM and cysteine rich domains 1)
- FADS2 (fatty acid desaturase 2)
- HOXC6 (homeobox C6)
- HOXC10 (homeobox C10)
- SRC (SRC proto-oncogene, non-receptor tyrosine kinase)

Decreased expression (24):
- BTG3 (BTG anti-proliferation factor 3)
- CA2 (carbonic anhydrase 2)
- CDCA4 (cell division cycle associated 4)
- CEACAM7 (CEA cell adhesion molecule 7)
- CLCA4 (chloride channel accessory 4)
- CP (ceruloplasmin)
- DLD (dihydrolipoamide dehydrogenase)
- DUSP6 (dual specificity phosphatase 6)
- GJA1 (gap junction protein alpha 1)
- HLA-DQB1 (major histocompatibility complex, class II, DQ beta 1)
- ID1 (inhibitor of DNA binding 1)
- ID3 (inhibitor of DNA binding 3)
- IFI16 (interferon gamma inducible protein 16)
- IGL (immunoglobulin lambda locus)
- LOC100505650
- LTF (lactotransferrin)
- PI3 (peptidase inhibitor 3)
- PODXL (podocalyxin like)
- RND3 (Rho family GTPase 3)
- S100A9 (S100 calcium binding protein A9)
- SCGB2A1 (secretoglobin family 2A member 1)
- SELENBP1 (selenium binding protein 1)
- SLPI (secretory leukocyte peptidase inhibitor)
- TFPI2 (tissue factor pathway inhibitor 2)
